# JUN SIRNA PC3 HUMAN GSE53470 RNASEQ UP

Organism: Homo sapiens
Source: ChEA3 benchmark signatures
Content: genes that go up after a single transcription factor is knocked out, knocked down or overexpressed (GEO study)

Genes (124):
ACTB, ACTN1, ADAR, AGR2, AGRN, ALDOA, AP3S1, APLP2, ATP1A1, B2M, B3GALNT1, BCAP31, BSG, CALM2, CALR, CD164, CD59, CDC42, COL2A1, COL6A1, COL6A2, COX7C, CTSC, DKK1, EIF1,
ELOVL5, FABP4, FABP5P11, H2AX, H3-3B, HELZ2, HHLA1, HIF1A, HLA-A, HLA-B, HLA-C, HLA-E, HMGN2, HPGD, HSPA1A, HSPA1B, HSPA5, HSPA8, ID1, IFI27, IFI44L, IFI6, IFIT1, IFITM1, IFITM3,
IGFBP4, IGFBP5, IL13RA1, IL33, ISG15, ITGB1, KDELR2, KRT8, KRT81, LDOC1, LGALS3BP, LPCAT1, LRRK1, LY6E, MAGED1, MAL2, MARCKSL1, MBOAT7, MMP1, MMP13, MSMP, MT-CO1, MT-ND3, MX1, MYL12B,
MYL6, NDFIP1, NPY1R, NRP1, OAS1, OAS2, OAS3, P4HB, PARP9, PDIA3, PGK1, PLOD1, PRDX1, RGPD1, RPL36AL, RPL37, RPL38, RPL39, RPN2, RPS24, RPS25, RPS27, RPS27A, RPS29, S100A6,
SAR1A, SELENBP1, SEPTIN6, SLC12A2, SLC16A3, SLCO4A1, SPARC, STAT1, SUCO, SUMO3, TAGLN2, TFRC, TGM2, TIMP1, TMED10, TMEM158, TNFRSF21, TPT1, TUBA1C, TUBB2A, TUBB4B, TXNIP, UQCRB, YWHAZ
